Gene list: Icaro, PMC6406408 (Table1)
Species: Homo sapiens
Database: Enrichr library Table Mining of CRISPR Studies
Study: PMC6406408
Set type: hits from tables of published CRISPR screens

Genes (10):
SH3BP4, DYNC2I2, RB1, NUDT21, ARPIN, FANCE, ADCY3, TMEM106C, TCF19, SLC27A3
